Greb1 Signaling Suppressing Tgfβ GSE133976 1
Homo sapiens, Enrichr library RNAseq Automatic GEO Signatures Human

Study: GSE133976
Set type: genes differentially expressed between conditions of a GEO RNA-seq study

Up-regulated or higher (250):
ABCC3, ABHD4, ACSL3, ADAR, AFP, AHSG, AKAP12, AKR1B10, AKR1C1, AKR1C2, AKR1C3, ALB, AMBP, ANGPTL4, AOX1, APOA1, APOL1, APOL2, APOL6, APOM, AQP3, ARLN, ASPH, AXL, AZGP1,
B2M, BATF2, BCL2L13, BHLHE40, BRD2, BST2, BZW1, C2, C3, C4A, C4B_2, C5orf15, C6orf62, CAPN2, CASP7, CCN2, CD59, CD68, CDA, CDC37L1, CDHR2, CFB, CHMP5, CIDEB, CIDEC,
CITED2, CLDN1, CLU, CNOT12, COL7A1, CPE, CRYBG1, CTSB, CTSL, CYP24A1, CYTH1, DDIT4, DHX58, DPP4, DSTN, DTX3L, DUSP1, ECE1, EGR1, EIF2AK2, ELL2, EMC3, ENPP1, EPSTI1, ERRFI1,
F11R, F2RL1, FAM162A, FDPS, FGA, FGB, FN1, FST, FTL, GALNT2, GBE1, GCLC, GCLM, GGT1, GLRX, GPAT3, HAVCR1, HELZ2, HLA-C, HLA-E, HMGCS1, IBTK, IFI27, IFI35, IFIH1,
IFIT1, IFIT2, IFIT3, IFIT5, IFITM1, IFITM3, IGF2, IGFBP1, IGFBP6, IL1R1, INHBE, IRF9, ISG15, ISG20, ITGA3, ITGB1, ITIH2, ITIH3, KIAA1217, KRT19, KYNU, LAP3, LASP1, LGALS1, LGALS3,
LGALS3BP, LHX1, LIPA, LONP2, LOXL2, LRP10, LRP11, LYVE1, MAP4K3, MAPK13, MCL1, MEAK7, MMP14, MSMO1, MT1E, MT1G, MT2A, MX1, MX2, MXD1, NCOA7, NDRG1, NR0B2, NT5E, OAS1,
OAS3, OPTN, ORMDL3, OSMR, P4HA1, PAEP, PAQR5, PARP10, PARP12, PARP14, PARP9, PFKFB3, PFKFB4, PIK3AP1, PLAUR, PLEKHA1, PLEKHA4, PLOD2, PLSCR1, PNPT1, PSMB8, PTGR1, PTPRH, PYGB, QSOX1,
RAB3B, RAI14, RBCK1, RBP4, RIGI, RNF213, SAMHD1, SCARB2, SDC4, SEC14L2, SEMA4B, SEMA7A, SERPINA1, SERPINA6, SERPINE1, SERPINF2, SH3KBP1, SHFL, SLC20A1, SLC38A2, SLC44A1, SLC51B, SLC6A6, SLFN5, SMARCA5,
SMPDL3A, SOD2, SP100, SP110, SP140, SP140L, SPAG9, SPINT1, SPOCK2, SQOR, SQSTM1, STAT1, STAT2, TAP1, TAPBP, TDRD7, TF, TFPI, TIMP1, TIMP3, TM4SF1, TMEM140, TMEM45B, TMSB10, TNFSF10,
TNIP1, TRIB1, TRIM21, TRIM22, TRIM25, TRIM38, TRIM5, TRIM56, TRNP1, TRPV2, TWF1, TXNRD1, UBA7, UBC, UBE2L6, UGDH, USP18, UXS1, VTN, WSB1, XAF1, ZC3HAV1, ZFP36, ZFP36L2, ZNFX1

Down-regulated or lower (250):
WDR77 LYZ CDCA8 LRPAP1 AURKA CCDC34 POLD2 PKDCC BRI3BP RPL5 HS6ST1 CCNA2 PKP4 MALT1 ARID1B ZWINT MBNL3 CXADR DHX33 ESYT2 KIF4A ATAD2 HLF GEMIN5 SCML1
EVPL CCND1 LGR5 MCCC2 RBM38 CBX2 SLC25A6 ASPSCR1 MACROH2A1 CCNG1 KIF20A TOP1 PHYHIPL KIF22 YBX1 PHF19 RFC3 ARL6IP1 FGFR4 DCTPP1 RANBP1 IPO4 SLC2A8 TFRC HUNK
SAPCD2 HSPA12A CDT1 NUCLEOLIN TK1 ARHGAP19 FAM171A1 ATP5F1B TOP2A TNS4 BUB1B TMEM184B EFHD2 SP5 CSE1L WBP2 CDCA5 MYBL2 ILF3 CBX1 GINS2 DHFR FRMD5 DTL RPS6
MRS2 CNN2 EEF2 NLE1 OSBPL10 ODC1 CPLX2 HSPD1 FAM168B TMPO NUDT4 SLC2A3 BSG CDK4 MKI67 HMGB3 MSX1 PAQR8 PYCR1 ALKBH5 TACC3 FKBP5 CCDC86 CDK1 CHKA
FOXM1 MISP CPED1 KDM2B SNX5 MCM3 FDXR COLGALT2 NCAPD3 BIRC5 DSP HMMR PRMT5 PLP1 WDR3 STMN1 SLC29A1 MAPK6 CDCA7 MARCKSL1 COPRS POLR1A POLR1G AGT SORBS1
TRAP1 KITLG SEMA3F BMP4 SH3GLB1 ADGRA3 CDC20 CCNB1 GREB1 RPSA MCM5 MFHAS1 MYL9 RAB11FIP4 AARS1 IGDCC3 CEMIP PTTG1 ALDH1B1 CDH2 NCAPD2 HIPK2 FOXRED2 ST13 SEPTIN8
CTNNB1 KRT23 PRMT1 TAGLN UNG CPNE3 PLK1 RHOBTB3 HNRNPA1 MCM7 PRAG1 NXN CENPF SLC2A1 TFDP1 CS AEN PTK7 SLC5A6 TPD52L2 ABCE1 CPB2 COCH EIF4B TBX3
NCAPH MCM4 COL9A3 GRAMD1A PKP2 ACSL1 ENAH NASP TPX2 NOTUM RELN PCNA PTMA CYB5B PAICS TSPAN14 RPL7L1 RNF43 DGKD MYO10 ABLIM1 GNA11 FBXO31 GLDC PRC1
MCM2 GASK1B HMGA2 KIZ TUBA1B EI24 SLC7A5 NUSAP1 NPM1 DPEP1 ROCK2 AXIN2 FAT1 DLX1 ASB4 KIF1C IPO5 ADAM19 SLC23A2 CRLS1 DCDC2 SLC35F6 HMGB2 H2AZ1 TYMS
RASGRF2 LRP4 PTPRG PTBP3 SEMA6B CTPS1 VDAC3 CDC14B MATN3 ETV4 SLC6A4 SPAG5 UHRF1 FARP1 TOMM20 PEG10 NKD1 MYBBP1A NOP56 ZNRF3 HNRNPAB CHST3 PLEKHB1 TNFRSF19 NPNT
